Organism: Homo sapiens
Source: KEA3, L1000FWD kinase drug targets library
Content: genes that change under drugs that target the kinase (L1000)

Genes (464):
ABAT, ABCB1, ABCG1, ACOT13, ACOT7, ACP2, ACSM3, ACTN1, ADAM10, ADAM17, ADAM8, ADAMTS3, ADGRG2, ADGRG6, ADO, AGO2, AGR2, AGT, AKAP7, AKAP8, AKR1B10, AKR1C1, AKR1C2, AKR1C3, AKR7A2,
AKR7A3, AKT3, ALB, ALDH1A1, ALDH3A1, ALDOB, ALDOC, AMIGO2, AMOTL2, ANXA2, ANXA4, APOC2, AQP3, AREG, ARHGDIA, ARPP19, ASF1A, ATF5, ATP2A3, ATP5PD, AZU1, BAG2, BAG5, BBOX1, BCAS1,
BCL10, BEX1, BEX4, BHLHE41, BIRC3, BLVRB, BMP2, BMPR1A, BNIP3L, BPIFA1, BST2, BZW1, C2CD2, C2CD5, CA2, CAMK2N1, CAP1, CBX1, CCL19, CCL20, CCN1, CCNA2, CCNB2, CCPG1, CD38,
CD44, CD52, CD55, CD58, CD59, CDC25B, CDC42EP3, CDCP1, CDV3, CELF2, CELSR3, CEMIP2, CERS6, CES2, CHAC1, CHGB, CHST2, CILP, CITED2, CKAP4, CLNS1A, CLTA, CLU, CMAHP, CNN3,
COL1A2, COL3A1, COL4A5, COL4A6, COL5A1, COL5A2, COL6A1, COTL1, CP, CPA3, CRISP3, CRTAC1, CSGALNACT2, CTSH, CXADR, CXCL1, CXCL10, CXCL14, CXCL6, CXCL8, CXCR4, CYB5R2, CYP1B1, CYP4A11, DACH1,
DAPK1, DBI, DCN, DDC, DDIT3, DDR1, DDX21, DEPTOR, DES, DHCR7, DKC1, DLGAP5, DMAC2L, DNASE2, DPYSL2, DSP, DUSP7, EFS, EGR1, EGR3, EIF5A, EIF6, ELF1, EREG, FABP1,
FADS1, FAHD2A, FBLN2, FBN1, FDFT1, FERMT1, FGB, FGG, FJX1, FKBP11, FKBP1A, FLNB, FN1, FNBP1, FOSB, FOSL1, FOXJ3, FTH1, FXYD3, FZD2, FZD7, GABARAPL1, GAL, GALE, GALNT7,
GATA3, GBA1LP, GFOD1, GFUS, GLRX, GLS, GMPR, GNE, GOT1, GPNMB, GPRC5B, GPX2, GPX3, GSTM3, GTF2A2, GTPBP4, GTPBP8, GUK1, GULP1, H1-0, H2AC25, H3C10, HBEGF, HERPUD1, HLA-DQA1,
HLA-DQB1, HMGN3, HPGD, HSD17B1, HSD17B7, HSPA2, IDE, IDH1, IGFBP1, IGFBP7, IGHD, IL1R1, IL1R2, IL32, INHBB, INSIG1, INSM1, IRF8, ISG20, JMJD6, KDELR3, KHDC4, KLHDC2, KMO, KRT6B,
LAGE3, LAMA4, LAMC2, LDB3, LDOC1, LIF, LMO2, LPAR6, LRRC59, LSS, LTF, LUM, MACROH2A1, MAFB, MAGED1, MAGED2, MAN1A1, MB, MFAP3L, MICAL2, MINDY1, MIR22HG, MKNK2, MMD, MMP1,
MMP10, MRPL40, MSMB, MT1E, MT1F, MT1G, MT1H, MT1HL1, MT1X, MTUS1, MUC4, MUC5B, MYH10, MZB1, NANS, NARF, NDC80, NDN, NEFH, NEK7, NETO2, NIBAN1, NKX3-1, NMI, NOL3,
NOP16, NQO1, NT5E, NUP210, NUPR1, OAS1, OLFM4, ORAI3, PAK1, PALLD, PAPSS2, PARP2, PBX3, PCK1, PDE2A, PDGFRL, PDIA4, PDK4, PDZK1, PDZK1IP1, PECR, PEG10, PER2, PERP, PHLDA1,
PI3, PIGB, PIK3C2B, PIR, PLAT, PLAU, PLPP1, PLPP2, PLPP3, PLXND1, POLG2, POLR2L, POU2AF1, PPIF, PPM1H, PPP2R3C, PQBP1, PRKAR2B, PRR4, PRSS3, PSIP1, PSMD11, PSTPIP2, PTCH1, PTGDS,
PTGER4, PTP4A2, PXDN, RAB11FIP1, RAB15, RAB29, RAB38, RABEP2, RABGAP1L, RAP1GAP, RASL12, RBP1, REG3A, RGS13, RGS2, RNASE2, RNASE3, RNF128, RNF13, RNF130, RPAP3, RPIA, RRAGD, RRBP1, RSL1D1,
S100P, SAP30, SAT1, SATB2, SCCPDH, SCD, SCG3, SCG5, SCGB1A1, SCGB2A1, SCYL3, SDC4, SEC14L2, SELL, SEMA3B, SERINC5, SERPINA3, SERPINB2, SERPINB6, SERPINI1, SESN1, SIK3, SLC11A2, SLC12A2, SLC1A4,
SLC26A2, SLC2A10, SLC2A6, SLC30A1, SLC34A2, SLC35A1, SLC35A3, SLC38A2, SLC39A14, SLC39A6, SLC39A8, SLC5A6, SLC7A6, SLPI, SMAD3, SNAP23, SORL1, SOX9, SPAG7, SPDEF, SPINK2, SPON2, ST3GAL5, ST6GAL1, STK17A,
STMN1, SULT1A1, SUSD6, SYNGR1, TACC2, TAPBP, TAX1BP3, TBC1D31, TBL1X, TBX3, TENT5A, TFAM, TFF1, TFF3, TFPI, TFPI2, THAP12, THBS1, TICAM1, TIMM17B, TIMP1, TIMP3, TM4SF1, TMEM158, TMEM97,
TNC, TNFAIP3, TNFSF10, TNIP1, TP53, TRAK2, TRIM2, TRIM29, TRIO, TSPAN8, TSPYL5, TUBB2A, TXNDC15, UBE3B, UCP2, UFM1, UGCG, UGP2, USP11, USP13, USP18, UXT, VAT1, VCAM1, WASHC4,
WDR13, WFDC2, WIPI1, WSB1, YWHAB, YWHAE, ZBTB18, ZFYVE16, ZHX2, ZMYND8, ZNF24, ZNF292, ZNF365, ZWILCH

Set: PIK3CA.PIK3CB.PIK3CD.PIK3CG.PRKDC CPC006 MCF7 24H:BRD-K49371609-310-01-1:0.09
